Gene set: GPR87 knockdown 96h A549
Species: Homo sapiens
Database: Enrichr library L1000 Kinase and GPCR Perturbations
Set type: genes differentially expressed after knockdown, knockout, mutation or overexpression of the named gene
Resource: https://clue.io/

Up-regulated or higher (300):
AAR2, AARSD1, ABCA4, ABCA6, ABCD4, ABITRAM, ABO, ACBD4, ACD, ACTMAP, ADAM15, ADCY9, ADGRB1, AKAP13, ANAPC2, ANGPTL7, ANXA2P1, APBB3, APC2, APCS, APEH, ARHGEF10L, ARMH3, ASMTL-AS1, ATF6B,
BCAP29, BCAT2, BCL2, BICRA, BMP6, BRSK2, C22orf31, CA5BP1, CACFD1, CACNB1, CAMK1, CASS4, CBARP, CCAR2, CCDC106, CCDC40, CCDC57, CCT8L2, CCZ1, CDO1, CELF1, CEP350, CFH, CHRNB2, CHST8,
CKAP4, COLQ, CPM, CROCC, CSNK1D, CSTPP1, CUEDC1, CYBC1, CYC1, CYP2A7P1, CYP2C9, DDR1-DT, DDX49, DDX51, DEF6, DGKG, DPF3, DSTYK, DUT, DUX4L8, DYRK1B, E2F2, EEA1, EML3, ENTPD2,
ERN1, ESR1, ETS1, ETV2, EVI5, FAAP100, FAM114A1, FAM120C, FAM124B, FARS2, FIS1, FKBP2, FLII, FOLH1, FOXB1, FSCN2, GADD45GIP1, GBP2, GC, GDF11, GFI1B, GFRA3, GLP1R, GMPPA, GOLGB1,
GPR4, GPR50, GSG1, GSK3A, GSTCD, GZMM, H2AC15, HAB1, HCN2, HDAC6, HEMK1, HLA-DRB4, HLA-G, HMGCS1, HNRNPM, HPS6, HTR4, IDUA, IFNB1, IFT20, IGF2R, IL3RA, IL6R, IVD, JMJD7,
KANSL3, KBTBD4, KCNA10, KCNF1, KCNJ13, KCNQ4, KIAA0319L, KIF25, KLHL29, KNOP1, KRT33A, KRT38, KRT8, KRT8P12, LIN7A, LOC100130331, LOC100130741, LOC729164, LOC79999, LYPLA2P1, MAP2K2, MBL1P, METTL5, MKKS, MLST8,
MMADHC, MMP27, MRM1, MRPS10, MRPS11, MRTFA, MSH3, MTNR1A, MTUS2, MUC6, MYCNOS, MYH13, MYL5, MYL9, MZF1, NAP1L4, NCF4, NCLN, NDFIP1, NECAB3, NECTIN2, NEU2, NOL7, NPAS1, NTN1,
OBSL1, ODF1, ONECUT1, OPRL1, OR2F1, OR7A5, OTUD7B, P3H1, P3H3, PAK4, PAPPA2, PCDHA5, PCDHGA8, PCNX2, PDCD1, PDCD6, PDGFRA, PEX16, PHKG1, PICK1, PIGQ, PIH1D1, PKNOX1, PLCE1, PMS2P2,
PNO1, PNPLA2, POFUT2, POLR2J4, POM121, POM121L2, PPP1R26, PTGES2, PTMS, PTPRN2, PXMP4, QKI, QTGAL, RASSF4, RAX, RBL2, RBM12B, RECQL, RFX2, RPL11, RPL7, RPLP2, RPS14P3, RPS16, RPS21,
RPS6KB1, RPS7, RRP12, RTN1, SDC2, SEPTIN9, SERHL2, SFI1, SH2B1, SHH, SIL1, SLC12A4, SLC14A2, SLC15A1, SLC22A7, SLC24A1, SLC26A1, SLC27A5, SLC35F6, SLC39A9, SLC46A3, SLC49A3, SLC4A5, SLC6A11, SMG6,
SMIM7, SQSTM1, SREBF2, SRRM1, SSX1, STIMATE, SUGP2, SUN2, SYMPK, TAS2R14, TBCD, TEC, TMEM135, TMSB10, TRAPPC9, TRIO, TSSC4, TTC23, TTC39A, TTLL5, TUT1, TXNIP, U2AF2, UCP1, ULBP1,
USE1, USP47, USP48, VAX2, VIPAS39, VPS53, WASHC5, WDR25, XPNPEP3, ZBTB22, ZCCHC14, ZFAND3, ZFAND6, ZFHX2, ZFP36L1, ZNF136, ZNF14, ZNF205, ZNF205-AS1, ZNF329, ZNF408, ZNF518A, ZNF528, ZNF586, ZNRF4

Down-regulated or lower (300):
ABCD2, ABCF2, ABHD17B, ABI2, ACADVL, ACAP2, ACRV1, ADAM20, ADAT1, ADCY10, ADH5, AGFG2, AKAP5, AKIRIN2-AS1, AMBRA1, AMPD3, ANKEF1, ANKLE2, ANXA11, ANXA2, AP1G1, AQP2, ARAP1, ARIH1, ARMC6,
ASCC1, AVPR1B, BAG6, BAIAP2L2, BORA, BPY2, BSN, BTBD18, C10orf88, C13ORF41, C19orf53, CABP5, CACNB3, CACYBP, CAMK2A, CAMKK2, CBL, CBLB, CBX5, CCDC85B, CCN2, CCT5, CD320, CDK1, CDK5,
CDKN2C, CENPM, CEP170B, CETP, CHRD, CLEC2D, CLEC4M, CNOT1, CNPY4, CNTNAP2, CNTRL, COL10A1, CPA4, CRY2, CSNK2B, CWF19L1, DDX23, DDX47, DERA, DLK2, DNA2, DNAJB5, DOCK5, DONSON, DPH5,
DUS4L, EAF2, EEF1A2, EI24, EIF4B, ELF4, ELK4, ENDOU, ENSA, ENTPD7, EXOC5, EXOSC2, EXT1, FAM3A, FAM66D, FGD1, FH, FNBP4, FOXRED2, FUBP1, FZR1, G6PD, GABRE, GDAP1L1, GDI1,
GINS3, GJA1, GLE1, GLI2, GLRA1, GP6, GRM8, GSTM1, GSTM2, GTF2H1, H2AC13, H2BC6, HIC1, HSPA9, HTR1F, HTR7P1, IDE, IDH1, IGHG1, IKZF3, IL22, IL2RA, IL7R, INPP5E, KAT8,
KIF2A, KIR2DL5A, KLHDC2, KLHL7, KLRD1, KRT35, KRT81, LIF, LILRB2, LMAN2, LOC100499177, LOXL2, LRAT, LRRC42, LRRC61, LRRC75B, LRRC8B, LRRC8E, LSM2, LTB, MAP4K2, MAPK8, MBNL2, MCM10, MCM2,
MCM3AP, MCPH1, MEPE, MET, MICU1, MMP11, MOBP, MPL, MRPL16, MSH2, MSH6, MSTN, MTCL2, MTM1, MVK, NAA16, NABP1, NAGPA, NCAPH, NCOR1, NCS1, NDUFA9, NENF, NIF3L1, NOL6,
NOP2, NPHS1, NPHS2, NPTX2, NTSR1, NUCKS1, NYNRIN, OCRL, ORC5, P2RX5, PAIP2B, PAQR5, PAX9, PAXBP1, PDZRN3, PEG10, PEX13, PFN1, PHLDA1, PHOX2B, PKD2L2, PKLR, PLK3, PLXNA2, PMAIP1,
POLA2, POU6F1, PPIB, PPP2CB, PRDM10, PRKY, PRMT8, PRORP, PRRC2B, PSMA5, PSMD11, PTPN9, PTPRJ, PUM3, RAD51AP1, RAN, RASA1, RBM39, RBM4B, RCE1, RER1, RFC4, RFC5, RFPL2, RGCC,
RINT1, RND3, RNF32, ROM1, RPAP1, RPL23A, RPL41, RPN1, RPS23, RPS9, RRAGB, RRP15, S100A6, S100G, SAP130, SAV1, SC5D, SCGB1D2, SCGB2A1, SCIN, SDC1, SDHA, SEC22A, SEMA4F, SENP7,
SESN1, SH3GLB1, SKIL, SLC25A14, SLC2A4RG, SLC38A1, SLC7A5, SMNDC1, SNTB2, SOS1, SP100, SPTBN2, SRSF1, SSTR2, ST8SIA3, STOML2, SYT5, TAF1A, TAOK2, TCTN3, TIMM17A, TIMP1, TM2D3, TMEM74B, TMPRSS11D,
TMPRSS15, TNIP3, TNPO2, TP63, TRAPPC2, TRAV8-3, TRIM17, TTC33, TTLL7, TTTY14, TUBB3, UBA6, UBE2G1, UMOD, UNC93A, UTP25, VDAC3, WDR76, XPO4, ZDHHC24, ZNF280A, ZNF410, ZNF613, ZNF710, ZWINT
